Set: thiostrepton-4385
Species: Homo sapiens
Database: Harmonizome dataset CMAP Signatures of Differentially Expressed Genes for Small Molecules
Set type: small molecule perturbation
Association: gene-small molecule associations by differential expression of gene following small molecule perturbation
Measurement: gene expression by microarray

Increased expression (100):
CSF1, ADM, STAT6, TBX10, DCN, LRRC37BP1, TNKS, PPP1R15A, ADH1A, CPEB1, ZNF222, ZNF165, TSC22D3, RHOBTB3, F13B, JAG1, NRL, DDIT3, VWA5A, SLC2A1, MT3, HSPA6, ZNF507, MAFG, ULBP1,
GABARAPL1, SYT11, GADD45A, GLRX, MBL2, MIR22HG, CALB2, NCOR2, KRT16, MAFF, PALM, ZNF235, LOC100286895, PTGS1, FOSL1, NOD2, MBD2, ERO1B, ATP2B2, KIAA0040, DDIT4, SSX1, LGALS8, SOCS7, KIF21B,
SNCA, DYRK1B, CFAP410, TTC39A, INHBE, SULT1B1, SYT2, AMACR, CHRNB1, RUNX3, TREX1, APOBEC3A, RPS4Y1, APAF1, LPIN1, SLCO2B1, MEF2D, SH3BP2, ATF3, SPIB, HMOX1, IGF2-AS, SLC6A6, ULBP2, HERPUD1,
TNFSF9, OSGIN1, CHAC1, SPTB, DNAJB9, POPDC3, NUPR1, SLC7A11, GADD45G, HPCAL4, BIN1, DNAJB1, SEC24D, COL7A1, IL21R, GRB10, RND1, DNAJB4, GRPR, TAOK2, HCN4, EXPH5, HLA-DOA, SRC, CHST4

Decreased expression (97):
- DDX51 (DEAD-box helicase 51)
- TPSG1 (tryptase gamma 1)
- CUZD1 (CUB and zona pellucida like domains 1)
- GATA4 (GATA binding protein 4)
- PIM2 (Pim-2 proto-oncogene, serine/threonine kinase)
- C1orf159 (chromosome 1 open reading frame 159)
- RFTN1 (raftlin, lipid raft linker 1)
- H2AC14 (H2A clustered histone 14)
- RIGI (RNA sensor RIG-I)
- IRS1 (insulin receptor substrate 1)
- RHOBTB2 (Rho related BTB domain containing 2)
- SLC12A9 (solute carrier family 12 member 9)
- NDE1 (nudE neurodevelopment protein 1)
- PLK2 (polo like kinase 2)
- TOP3B (DNA topoisomerase III beta)
- PTK6 (protein tyrosine kinase 6)
- ZNF696 (zinc finger protein 696)
- ITGA3 (integrin subunit alpha 3)
- ELMO3 (engulfment and cell motility 3)
- VPS54 (VPS54 subunit of GARP complex)
- BHLHE41 (basic helix-loop-helix family member e41)
- IRF6 (interferon regulatory factor 6)
- LMNB1 (lamin B1)
- OPN3 (opsin 3)
- CYP1A1 (cytochrome P450 family 1 subfamily A member 1)
- EPHA4 (EPH receptor A4)
- EGR3 (early growth response 3)
- CRIP1 (cysteine rich protein 1)
- XRCC3 (X-ray repair cross complementing 3)
- TTC23 (tetratricopeptide repeat domain 23)
- SLC6A14 (solute carrier family 6 member 14)
- STAG3L4 (STAG3 cohesin complex component like 4 (pseudogene))
- BACE1 (beta-secretase 1)
- SLC2A11 (solute carrier family 2 member 11)
- COL4A5 (collagen type IV alpha 5 chain)
- COCH (cochlin)
- DCPH1 (damage control phosphatase 1)
- PKD2 (polycystin 2, transient receptor potential cation channel)
- TLR5 (toll like receptor 5)
- IFIT1 (interferon induced protein with tetratricopeptide repeats 1)
- NOL12 (nucleolar protein 12)
- SGPP1 (sphingosine-1-phosphate phosphatase 1)
- CFAP44 (cilia and flagella associated protein 44)
- RHPN1-AS1 (RHPN1 antisense RNA 1)
- OLFML2A (olfactomedin like 2A)
- NPY1R (neuropeptide Y receptor Y1)
- PKIA (cAMP-dependent protein kinase inhibitor alpha)
- ZNF350 (zinc finger protein 350)
- ANP32A-IT1 (ANP32A intronic transcript 1)
- VASH2 (vasohibin 2)
- TRAPPC14 (trafficking protein particle complex subunit 14)
- GALNT12 (polypeptide N-acetylgalactosaminyltransferase 12)
- HDAC4 (histone deacetylase 4)
- SYTL2 (synaptotagmin like 2)
- ADCY6 (adenylate cyclase 6)
- SUV39H2 (SUV39H2 histone lysine methyltransferase)
- ZNF480 (zinc finger protein 480)
- GUSBP3 (GUSB pseudogene 3)
- AP1S1 (adaptor related protein complex 1 subunit sigma 1)
- FRS2 (fibroblast growth factor receptor substrate 2)
- DKK1 (dickkopf Wnt signaling pathway inhibitor 1)
- IFI6 (interferon alpha inducible protein 6)
- TRPV1 (transient receptor potential cation channel subfamily V member 1)
- WDR62 (WD repeat domain 62)
- RPAP1 (RNA polymerase II associated protein 1)
- TPK1 (thiamin pyrophosphokinase 1)
- HIRA (histone cell cycle regulator)
- PCDHA6 (protocadherin alpha 6)
- LRRC37A3 (leucine rich repeat containing 37 member A3)
- DNMT3A (DNA methyltransferase 3 alpha)
- FBXO5 (F-box protein 5)
- IFITM1 (interferon induced transmembrane protein 1)
- BAX (BCL2 associated X, apoptosis regulator)
- OAS3 (2'-5'-oligoadenylate synthetase 3)
- BRINP3 (BMP/retinoic acid inducible neural specific 3)
- CHST7 (carbohydrate sulfotransferase 7)
- ARPIN (actin related protein 2/3 complex inhibitor)
- THNSL1 (threonine synthase like 1)
- MOCS3 (molybdenum cofactor synthesis 3)
- DUSP2 (dual specificity phosphatase 2)
- GCNT1 (glucosaminyl (N-acetyl) transferase 1)
- H1-3 (H1.3 linker histone, cluster member)
- HOXB2 (homeobox B2)
- SGCG (sarcoglycan gamma)
- RAB11FIP5 (RAB11 family interacting protein 5)
- AMT (aminomethyltransferase)
- ARID5B (AT-rich interaction domain 5B)
- WLS (Wnt ligand secretion mediator)
- C19orf73 (chromosome 19 open reading frame 73)
- TRIM21 (tripartite motif containing 21)
- TAB1 (TGF-beta activated kinase 1 (MAP3K7) binding protein 1)
- KLHL25 (kelch like family member 25)
- VAV3 (vav guanine nucleotide exchange factor 3)
- CCP110 (centriolar coiled-coil protein 110)
- E2F8 (E2F transcription factor 8)
- FJX1 (four-jointed box kinase 1)
- LIN7A (lin-7 cell polarity scaffold A)
